Organism: Homo sapiens
Source: Harmonizome dataset Tahoe Therapeutics Tahoe 100M Perturbation Atlas
Set type: drug perturbation
Association: gene-drug perturbation associations by differential expression of gene following drug perturbation
Measurement: gene expression by RNA-seq

Increased expression (100):
FN1, TRIO, COL6A3, PLOD2, ATP13A3, LOXL2, MYH9, SERPINE1, NDRG1, AHNAK, LDHA, ELL2, UBR5, ARRDC3, ENO1, ERRFI1, SMAD3, KLF7, TIMP3, LTBP1, ITGA5, LOX, PDE10A, PGK1, SPAG9,
CXCL8, FNDC3B, CADM1, SPTBN1, PRELID2, APP, NAV2, ZNF292, YWHAZ, MTSS1, TNFRSF10B, ECE1, TM4SF1, SHB, RLF, TNIP1, RUNX1, BHLHE40, SPOCK1, KDM3A, KCNMA1, SLC39A14, TFPI, PLEC, GRB10,
SLC6A6, HNRNPA2B1, ITGA2, JARID2, RASA2, CD109, LAMC1, ESYT2, SOD2, HSP90AB1, RERE, P4HA1, NAMPT, ERO1A, CD44, COL7A1, YWHAQ, YEATS2, OGA, KDM7A, SLC5A3, PJA2, CAMTA1, FAT1, AFAP1,
PFKP, DPYSL3, IER3, ADAM9, UBA6, CLIC4, DYNC1H1, UBC, DLG1, KMT2E, ADAM17, RICTOR, ITGB1, MACF1, SEPTIN9, TOP2A, P4HA2, ANXA2, MYO10, RNF24, LHFPL2, RBM39, MRTFA, AZIN1, ECT2

Decreased expression (100):
- IGFBP3 (insulin like growth factor binding protein 3)
- SPARC (secreted protein acidic and cysteine rich)
- VIM (vimentin)
- TMSB10 (thymosin beta 10)
- MT2A (metallothionein 2A)
- CDH13 (cadherin 13)
- COL1A2 (collagen type I alpha 2 chain)
- PSD3 (pleckstrin and Sec7 domain containing 3)
- RPS8 (ribosomal protein S8)
- FTL (ferritin light chain)
- ZBTB20 (zinc finger and BTB domain containing 20)
- DPYD (dihydropyrimidine dehydrogenase)
- RPL35A (ribosomal protein L35a)
- NKAIN3 (sodium/potassium transporting ATPase interacting 3)
- GAPDH (glyceraldehyde-3-phosphate dehydrogenase)
- RPS6 (ribosomal protein S6)
- HSP90B1 (heat shock protein 90 beta family member 1)
- FTH1 (ferritin heavy chain 1)
- PDLIM5 (PDZ and LIM domain 5)
- ZSWIM6 (zinc finger SWIM-type containing 6)
- TMEM158 (transmembrane protein 158)
- S100A9 (S100 calcium binding protein A9)
- TRPS1 (transcriptional repressor GATA binding 1)
- EGR1 (early growth response 1)
- CALD1 (caldesmon 1)
- GOLGB1 (golgin B1)
- GLIS3 (GLIS family zinc finger 3)
- TTC3 (tetratricopeptide repeat domain 3)
- RPS12 (ribosomal protein S12)
- COL1A1 (collagen type I alpha 1 chain)
- RPL28 (ribosomal protein L28)
- RPS3 (ribosomal protein S3)
- RPS19 (ribosomal protein S19)
- SEMA5A (semaphorin 5A)
- RPL26 (ribosomal protein L26)
- MAGI2 (membrane associated guanylate kinase, WW and PDZ domain containing 2)
- NALF1 (NALCN channel auxiliary factor 1)
- PALLD (palladin, cytoskeletal associated protein)
- RPL36 (ribosomal protein L36)
- P4HB (prolyl 4-hydroxylase subunit beta)
- NEK10 (NIMA related kinase 10)
- ACTG1 (actin gamma 1)
- RPL37A (ribosomal protein L37a)
- RAB2A (RAB2A, member RAS oncogene family)
- IARS1 (isoleucyl-tRNA synthetase 1)
- RACK1 (receptor for activated C kinase 1)
- RPS13 (ribosomal protein S13)
- VCL (vinculin)
- LGALS1 (galectin 1)
- TPT1 (tumor protein, translationally-controlled 1)
- VMP1 (vacuole membrane protein 1)
- PFN1 (profilin 1)
- OXR1 (oxidation resistance 1)
- EIF1 (eukaryotic translation initiation factor 1)
- RPL5 (ribosomal protein L5)
- HLA-A (major histocompatibility complex, class I, A)
- CYB5R3 (cytochrome b5 reductase 3)
- RND3 (Rho family GTPase 3)
- RPLP2 (ribosomal protein lateral stalk subunit P2)
- PDE3A (phosphodiesterase 3A)
- HM13 (histocompatibility minor 13)
- ATM (ATM serine/threonine kinase)
- DGKI (diacylglycerol kinase iota)
- RPL11 (ribosomal protein L11)
- RPLP1 (ribosomal protein lateral stalk subunit P1)
- RPL30 (ribosomal protein L30)
- RPL9 (ribosomal protein L9)
- RPL19 (ribosomal protein L19)
- EFNA5 (ephrin A5)
- PDIA3 (protein disulfide isomerase family A member 3)
- BBS9 (Bardet-Biedl syndrome 9)
- ARFGAP3 (ARF GTPase activating protein 3)
- SLC38A2 (solute carrier family 38 member 2)
- DCBLD2 (discoidin, CUB and LCCL domain containing 2)
- MBNL1 (muscleblind like splicing regulator 1)
- ADAMTS6 (ADAM metallopeptidase with thrombospondin type 1 motif 6)
- RPL17-C18orf32 (RPL17-C18orf32 readthrough)
- RPS25 (ribosomal protein S25)
- RPL18 (ribosomal protein L18)
- BNC2 (basonuclin zinc finger protein 2)
- ANKHD1 (ankyrin repeat and KH domain containing 1)
- RPL8 (ribosomal protein L8)
- INTS6 (integrator complex subunit 6)
- CDK13 (cyclin dependent kinase 13)
- PTMA (prothymosin alpha)
- PDIA5 (protein disulfide isomerase family A member 5)
- ZCCHC7 (zinc finger CCHC-type containing 7)
- RSU1 (Ras suppressor protein 1)
- MTDH (metadherin)
- SORBS2 (sorbin and SH3 domain containing 2)
- COL6A1 (collagen type VI alpha 1 chain)
- AGO3 (argonaute RISC catalytic component 3)
- SLC24A3 (solute carrier family 24 member 3)
- NABP1 (nucleic acid binding protein 1)
- RPL12 (ribosomal protein L12)
- MYADM (myeloid associated differentiation marker)
- EEF1D (eukaryotic translation elongation factor 1 delta)
- ZNF644 (zinc finger protein 644)
- SLC4A7 (solute carrier family 4 member 7)
- RPL23 (ribosomal protein L23)

Gene list: Roxadustat_HS-578T
Roxadustat perturbation in HS-578T cell line (Tahoe Therapeutics)
